CRCGN015_HEPG2_48H:G15
Homo sapiens, Harmonizome dataset Carcinogenome Chemical Perturbation Carcinogenicity Signatures

tanespimycin 1.11 um perturbation at 48 h in HEPG2 (Carcinogenome)

Set type: small molecule perturbation
Association: gene-small molecule perturbation associations by differential expression of gene following small molecule perturbation
Measurement: gene expression by L1000 assay

Increased expression (1000):
AIPL1, CELA2B, SEMA7A, APOL5, GFRA4, CRYBA4, OR7A10, DNAI4, AANAT, IL25, BZW2, CNGA1, SLC2A4, FAABTP, CASS4, CLDN14, JHY, NPY4R2, OR10H3, KRT83, ARMCX4, GHRH, H2BC21, A4GNT, TRPC4,
AQP8, NEUROG3, B3GALT5, GPR162, CHD6, ICAM5, PRSS16, INSL5, ASIC2, GUCY2F, SLC9A3, NALF1, KCNA1, TAS2R1, PIK3CA, FRMPD4, FSCN2, KRTAP2-3, PRDM9, CFAP69, OR11A1, GHSR, OR3A3, LGALS13, CRYBB1,
GCNT4, TAAR5, TP73, FAM90A1, FFAR3, ZNG1A, PRDM12, CACNA1C, GPRC5D, CDH9, MTMR10, ACVRL1, MOCS1, OCM2, GFM1, SLC7A4, DUSP21, ASIC4, PRKCE, OR1G1, GRM5, MS4A12, PSPN, SLC15A3, DOT1L,
LRRC49, REM1, NR5A1, OPRD1, AJAP1, GAGE1, TMEM8B, KISS1, EMX1, GJA9, HTR6, NYX, BEST2, BMP10, PRAMEF13, AMPD1, GRIK3, CHAC1, PHEX, NMBR, B3GALT1, KCNE1, CRYGB, FOLR3, GIPR,
PPIL6, DOC2B, IFNW1, PNLIPRP1, WNT7A, SPATA17, ANO2, PRR15L, ACR, ETV2, MLNR, MGAM2, COL19A1, GPR176, FUT1, ZNF415, CINP, DAGLA, CABP1, GNA15, PITPNM3, DRD1, EFNA2, ADAM29, NPHP1,
TDRKH, JMJD4, PRKCG, ATP8B3, MPIG6B, CRYBA2, SARM1, THRB, TRIM49D2, PRSS50, HROB, H2BC3, NPBWR2, MCHR1, RPS6KA6, H3-4, RXFP3, LINC02854, VENTX, JPH3, HCN4, CHRM5, FGF5, GP9, GRPR,
PCDHGA11, WNT6, SIGLEC8, USH2A, RNF17, OR10J1, PAQR5, BTBD8, XCR1, NPVF, CEBPD, OPN1MW3, FGF22, OR2J3, GJA3, MYO16, GPR85, KCNC4, ZBTB3, PNLIPRP2, FEZF2, MLLT1, KCNJ5, OR1E1, CAPN11,
BARX1, OR2W1, MAGEC3, BNC1, KRTAP1-1, CA7, LFNG, NHERF2, NCR1, POU6F2, BSN, GPR132, BRSK2, CCDC121, PLCH2, TCP10L, NTNG2, KRT32, RAVER2, SCRT1, TAS2R13, KRTAP5-3, GPR173, GJA5, H2BC17,
FSHR, ZNF214, RASL10A, EFNB3, GPR15, CRYGA, ANKRD37, OVOL3, AK5, KLK15, PITX3, AMHR2, PTPRN, EXOC6B, PIK3R5, NIPSNAP3B, CCDC33, CALCR, HOXC5, ATRNL1, PYHIN1, GPRIN1, CHRNB4, BAD, PCDHB8,
KIAA1614, GUCA2B, ONECUT1, SSTR4, IMPG1, FOXB1, VPS50, TMEM223, PRMT8, SCN4A, USP29, RIMS1, KIF26B, PAX4, KCNE2, CRX, CHRM2, MROH9, GPR68, TAS2R3, NDUFAF5, PRKG1, IL1RAPL2, FRMD1, ARHGEF4,
DGKB, FOXD3, PLA2G2F, ARHGAP22, PLEKHH3, BBS9, OR3A2, KCNH1, PDZD7, RSPH14, HHLA1, S1PR5, IQSEC2, B3GALT2, TUSC3, KIF24, CACNG2, DPF1, TRPV5, OR1A2, H2AP, CCT8L2, WRNIP1, CABP2, MYH4,
KIR3DL1, CFAP43, KRTAP9-9, GABRG3, PARD6A, GLRA1, STXBP5L, ADRA1B, PAPOLB, CACNA1B, IFT56, SIGLEC9, TMEM143, NEK11, ENTREP2, THSD4, IL22, HPCAL4, TAS2R16, CDH8, TULP2, RFPL1, EPHA7, ANKS1B, SLC1A7,
OR1D4, SPI1, LOC100652777, SORCS3, GRM7, CDH20, OR12D3, GABRQ, PTGDR2, SLC24A4, TRIM49B, H4C7, IQSEC3, SYN2, TEX13A, LINC02210-CRHR1, ADTRP, SH2D3C, OR2H1, TIGD6, RHBDL1, POU3F3, PFKM, MMP27, TSKS,
APOBR, POU1F1, DNAH6, GCG, NRDE2, PHF13, MC5R, SLITRK2, ADAM30, TBCEL, PSORS1C1, MOB3B, IFNA1, SHOX, ASXL3, ZNF835, MAGIX, EMC10, GRIK4, KRT36, ELOA2, OR2B2, DOC2A, IFNA5, PPARGC1B,
NTRK1, BMP15, MC3R, GLP2R, GNAT1, ZNF157, GUCY2D, H2BC11, STYK1, CRHR2, ADAMTS8, OMP, SRI, MSI1, NKX2-5, GTPBP10, ATOH1, PPOX, ADAM21, TEX12, NOS1AP, GCM2, CDC50B, HAND2, KERA,
CD200R1, COQ8B, KCNB1, SLC6A5, TPH1, OR3A1, SLC30A4, NGF, PRRG3, GSC2, LOC128966586, ZNF221, C5AR2, OR2J2, INS, OTOR, SPMAP2, BAIAP3, CARD14, CAB39L, DNAI1, TLL2, PLA2G7, CABP5, AP4M1,
KCNQ4, LARP6, NXPH4, IAPP, NACAD, PCDHA6, TRIM39-RPP21, KIR2DS2, RAD21L1, POMC, TMEM40, TEF, LDHB, SCN3B, IL12RB1, OR10H2, TRPC6, NCS1, PDE12, RAB40A, TULP1, DRD3, NTN3, ZNF215, B3GALT4,
INA, TLX2, HTR1B, CHRM4, CACNG3, LILRB5, ADCY2, ATP2B3, TICAM1, PDE6H, GPR63, ATP1B4, NXPH3, ARMCX5-GPRASP2, GNG13, ADRA2B, CCL7, DRC11, MSH4, AP4E1, DNAH17, GABRA3, PAX7, GPR25, OR5I1,
ST7L, MYO3A, SEPTIN5, NR5A2, H2BC15, CNKSR2, CSN1S1, CAPN9, ANP32D, TAGLN3, CACNA1E, KIAA0319, TMPRSS6, TFDP2, GJB5, SLC25A30, P2RX2, PALM, SPICE1, LBX1, PRRG2, LHX3, GRIN2B, LIN7B, GNRHR,
SCN10A, GUCA1B, KNL1, GEMIN8, IFNA8, ELL, ZFAND1, HRH4, MYF5, TNFRSF13B, MAPK4, FOXL1, CAMKV, KCNB2, CD22, RIMBP2, SOX1, KCNA10, MAP3K7CL, TLN2, CCDC144A, EMILIN2, MORC1, SLC9A2, CYSLTR2,
HTR3B, PURG, TACR3, MEF2B, ZNF80, CIBAR1, TREH, RYR2, CCDC134, ST8SIA2, ITGA8, KIR2DS4, PCLO, TNFSF8, MSR1, BFSP2, ADAM11, RIMS3, SLC5A2, CLEC5A, UBE2L6, PDE6B, KRT35, LMX1B, FAM13C,
IL1B, DENND2D, CPLANE2, NHERF4, EFHC2, MOK, S100A5, ARHGEF38, GLRA3, KLRG1, PDHA2, GLI2, FAM135A, TUT1, PYY, PDE6A, ZNF780B, SPO11, H1-5, KCNK13, DGKI, ATXN3L, TRPC5, TAS2R7, ZNF343,
SPRYD7, MAPK11, OR2F2, KRT12, DIPK2B, GNGT2, SSX1, RUSC2, CRELD2, GNAT2, SPEG, UCMA, CDY1, DYNC2H1, ASCL2, CLXN, TRHR, ZNF674, RDH5, CCDC169-SOHLH2, SCN2A, INSL6, SYNGR4, ELAVL4, RLN2,
TTC22, PARP11, CD8A, CMKLR1, ADCY10, TSNAXIP1, IFT54, SPATA6L, CCRL2, GHRHR, NR2E3, CFAP46, P2RX3, MSTN, OR7A17, ETV3, NCR3, SLIT3, HCRTR1, RFX3, SLC5A4, NSUN7, CEP41, TAS2R9, MRLN,
RBPJL, CHRNA4, NOX3, ZNF613, TRHDE, GRIA4, LEFTY1, DNAJC28, MEAK7, NEUROG2, PTTG2, PGP, VHL, CDKL5, HOXB8, HOXD12, IL7, PGBD5, TTPA, MOGAT3, ADRA1A, PDE6C, ARPIN-AP3S2, CTAGE1, HIC1,
TLR1, IDO1, DIAPH3, HES2, MMP23B, ZNF391, DSE, ANKRD34C, GNGT1, SCN3A, BUB1B, TSBP1, FOXH1, CACNA1F, GOLGA6B, SPOCK3, SMIM40, DGKQ, RAB43, ALX3, AGTR2, MTMR7, POU3F4, TSSK1B, MEGF6,
TPSD1, PDE7B, HHLA2, GABRA5, RPE65, PDYN, CALML3, LIN37, HOXD3, NEURL1, TNFAIP8L2-SCNM1, ABHD8, SCRN3, RTP4, GPR50, PBOV1, ERO1B, IFNA16, OR7E24, PPIAL4H, KLK5, ZNF507, SEC14L5, DRD5, INSRR,
GH2, ADCYAP1, CCDC71, PCDH11X, PEX5L, SIGLEC5, VSX1, ZNF81, ALOXE3, MUC1, PPP1R14D, FSTL4, EML1, SATB1, CYSLTR1, CNGB1, HSPB3, PPEF2, PCDHGB5, UBQLN3, GK2, LRRN2, PCDHGA9, GP6, SHANK1,
AGBL3, CELA2A, FGF12, ZNF154, FAAP20, RAD51B, EDN1, DNAJB5, GALNT8, CD300A, RPGRIP1L, NOVA2, CCL1, NDOR1, PRKN, HTR1A, OPN1SW, SEPTIN4, HTR1D, ALLC, CELA3B, DNAH9, ACOXL, HUNK, EGF,
DLGAP2, RAPGEF3, TRPC7, H2BC12, NXPE4, GATA1, ADAMTS12, PREX2, TLX3, DYRK3, ULBP1, SDK2, ADGRF1, SYT5, AVPR1A, GPR32, EPX, RIPK4, SSTR2, MAGEB3, IL10, GMPR, SIRT4, OTUD7B, CBARP,
KCNH6, GP5, WDTC1, AIFM2, SOX14, DNAH2, RAPGEF4, MAGEB1, EHF, TAS2R4, B3GNT4, MTNR1A, TLR3, SPATA7, PDE4A, ZKSCAN4, DLX5, SCN8A, LRTM1, COLEC10, GPR75, ATP4B, SCNN1D, ZNF350, PGM5,
PIWIL1, ADGB, CHST4, FAAP24, LOC100996750, PNMA3, RTL8A, ZSCAN2, ADAMTS20, VPS16, ADGRB1, CORT, PCDHGA1, SERPINI2, ZNF749, P2RX6, ACTL6B, RFX4, CHRNG, MPPED1, GABRA4, KLRF1, CEACAM7, MED9, RUNDC3A,
PRAMEF10, KCNQ3, PRLH, OR2B6, CCR3, BRS3, MS4A2, PDCD1LG2, GML, ADRB1, KCNJ4, ALK, MASP1, SSTR3, BMP3, FGF16, FKBP6, SLC17A7, KIAA0513, HAPLN2, RASAL1, ADAM18, FSHB, ARHGDIG, LOC102725023,
F2RL2, PHKG2, ZNF225, FGF23, FGF3, PRND, STEEP1, PAX3, TAB1, SCN11A, MYH15, HSFX2, MUC3B, AGAP2, IFNA2, PTGIR, TNNT1, FUT9, SAMSN1, PVRIG, SLC17A4, NTN1, CA1, NMUR1, CALY,
BEGAIN, LRRC2, WIF1, RGS11, INHBC, KMT2D, CIAO3, IL12A, EPHB1, MMAB, EXTL1, RARG, SLC22A2, ARHGEF9, FPR3, TEX11, SPINT4, GPRIN2, FLRT1, EFNB1, ERMAP, PKDREJ, MGAT4C, ASCL3, CA4,
RNF122, KIR2DL4, TNFRSF11A, SPAM1, DCSTAMP, CNTN5, CNGA3, MROH7, KCNG2, FAM246A, LALBA, CD86, PCDHA10, NPAP1, ZPBP, WNT2B, SLC34A1, MPP2, GRID2, MIMS2, SACK1E, MSRA, GPR21, OR2C1, KIAA0408,
IL36R, SST, GAD2, GABRD, TNFSF11, GRK4, SCAMP5, CDH12, CPA1, DRD2, PLA2G1B, AVPR2, TSHB, FRRS1L, RRH, SPIN2A, YIF1B, PRDM8, GPR37L1, IFT74, AMH, RCVRN, CAMK1D, NECTIN1, NPTX2,
SLC8A2, PTPRR, GBX2, SPON1, TBX4, IPO13, IRF6, KCNQ2, UCP1, TLL1, SPATA1, H3C7, USB1, TRIM11, ELMO3, BTC, IL15RA, DEFA4, ZNF701, SHH, TAF12, ARL15, TTC23, NTSR2, PLA2G2E,
ZSCAN9, TRNAU1AP, TAS2R8, MCF2L2, IL5RA, EDN3, GHR, ZNF254, TRAF3IP2, MRNIP, PTK2B, CBLIF, SIGLEC6, PPP1R13B, SEC14L4, GPR27, CNPY3-GNMT, H2BC9, CFAP45, SLC27A6, CFAP68, HAO1, OR1D2, CCKAR, GNAO1,
SLC28A3, PPM1E, RPL10L, CFAP44, PTPRT, KLK1, TUBA4B, DNAI2, LAMB4, CEP15, SH3TC2, DIRAS2, UGT2A1, COLQ, ADAMDEC1, HTR2A, TEX15, PACS1, PTGER1, MMP2, RAB6B, NFATC4, E4F1, ZNF34, GID4

Decreased expression (1000):
RPS4Y1, ANXA5, RHOB, S100P, ALDH1A1, HMGA2, SLC5A6, ETFB, SKIC2, APOH, APOA2, CDK4, OXA1L, ZDHHC6, CNDP2, ANKRD17, SEC23A, CEBPA, TARBP1, MTPAP, FASTKD5, ASCC3, CLTC, PYCR1, MCM3,
TBP, AHSG, KDM3A, HERPUD1, PUM2, TXLNA, EML4, IBTK, EHBP1, NNT, WDR43, ABCE1, AKT1, MGST2, C5, RSAD1, RNASE7, CHMP4B, DDX5, ITIH2, MARCHF7, TFB1M, RPS6KA3, IPO4, PROM1,
EZH2, IARS2, PTCD3, MRPL19, HEATR1, APOB, PYGL, HNRNPF, AGMAT, RPN2, UQCR10, FKBP3, PIPOX, PPP2R3C, HPD, SCAND1, ABCC2, PEBP1, DHX29, MRPL12, THAP11, YTHDC1, ASPSCR1, POLR2B, RPP38,
SMG8, ABCB6, CXADR, NCOA4, ECD, LYSET, BLVRA, NIPSNAP1, YME1L1, ZMPSTE24, SACS, PIK3R4, PFAS, SUPT16H, UBP1, MRPL3, HLF, AFG3L2, USP8, UBB, SRP54, MAP4K4, COQ2, APOA1, WDR12,
SEC31A, GDF15, SEC16A, HACD2, CSK, B2M, JMJD1C, ATAD2B, COL9A3, TMX1, STAMBP, PSMG1, TIA1, ASAP1, CLOCK, TM9SF1, FLNA, DHRS4, PLIN2, KDM5D, SPOP, GOLPH3, MTO1, CCNA2, ZMYND11,
FTL, RDH14, SLC16A6, HNRNPK, TBC1D4, BIRC2, SLC39A6, JPT1, CEMIP2, PARP4, NUP62, CAPNS1, CNNM3, BCLAF1, QDPR, BZW1, CEP85, IQGAP2, GALE, CHIC2, SEC23IP, NCOA6, MAGED1, STOM, CSTF3,
PHKB, TRPC4AP, TPX2, TOR1AIP1, YRDC, ANKRD10, MTTP, ERLIN1, TCERG1, SERBP1, ASF1A, PRPF39, SHCBP1, TM9SF2, MCUR1, FLVCR2, UQCC1, COMMD3-BMI1, CHPT1, SLC27A2, UTP20, ORC6, IGFBP4, IL6ST, PLAC8,
UAP1L1, SLC19A2, DUS1L, GPC3, ZBTB35, TMEM185B, CHSY1, PCCB, SREK1, DNAJC9, GMDS, STAM, IDE, HADHB, ARL5A, REV3L, DYNC1H1, TRAM2, CNRIP1, ZBTB24, NOLC1, PRPF4, PPM1D, MCM10, ALG8,
SESN1, SRPRB, SIRAL2, HADHA, ARGLU1, CTSH, ACY1, SNF8, PROS1, CD164, ACIN1, SSR1, ATG9A, KIF20A, EIF4E, ACTG1, USP1, LRBA, NEDD8, DDX3Y, P4HB, CDK6, HACD1, CHKA, TLCD3A,
LCMT2, AMBP, CD320, MYC, RPRD2, RNF220, NIP7, GRSF1, YTHDF2, PCBD1, TJP2, CSE1L, PREB, DHRS2, PEPD, SMIM10L1, ACSF2, TIMM13, ADO, TOP2A, AZIN2, TENT5A, ATMIN, DSN1, ZC3H7A,
SNAPC1, SERPINC1, GAA, KRT10, LRPPRC, SIAH2, FOXRED2, CEP76, MRPS30, PABPN1, TSR1, NCK2, COCH, SETD5, PSPC1, STK25, SLC25A13, KAT7, NEK9, PRMT5, EIF1AY, GCSH, ALDH9A1, RBBP6, ATP6V1G1,
GNPDA1, CASC3, RBBP4, PPP2CA, FOXK2, RETSAT, MGA, ZBTB11, SRSF2, PHOSPHO2-KLHL23, POLA1, RELN, AKIRIN1, APOC3, SSUH2, MEX3C, TOP2B, ODAM, OGFOD1, MTR, MRPS2, CTNNAL1, PLOD1, BST2, ALDH18A1,
NUBPL, SCAF8, ANP32E, ENOPH1, MACF1, VPS35, IST1, ISCU, SULT1A2, SUCLG2, KMT5B, TLE1, G3BP2, MEMO1, TAF11, SRSF3, SLC7A6, SLC35H1, SIGMAR1, EIF5B, KHDC4, RRAGA, SEH1L, SLC35B1, HEATR3,
DAZAP1, CAPZB, EAPP, SLC25A2, LOC112694756, SPPL2A, COASY, ASDURF, MGAT4A, CTR9, CNPY2, BAZ1A, MBNL3, LARP4, PCYT2, AGFG1, SLC17A9, DCPH1, DDB2, C1GALT1, WDR6, CRTC3, PRKAR1A, RPS6KB1, NME4,
ATP5PD, LAMC1, PISD, YAP1, BRIX1, HNRNPR, EPB41L2, SUCO, ANKRD40, RBM28, TGFBR2, P3H1, KIF14, RPS27, CRYZ, FXN, SNX6, INPP5A, ACSS3, TXNDC5, WDR1, ASXL1, SERINC1, ECHS1, KIF5B,
ZNF518A, CRY1, CAPN7, PJA2, SERPIND1, IMMT, SEMA4D, RBM14-RBM4, SEPHS2, ARL6IP1, MUL1, ENDOG, RPS6KC1, RCOR3, SREBF1, MXRA8, CYP1A1, IGF2, RPS15A, AKAP8, CSTF1, NPIPB5, TSPYL1, GSTA4, PPM1G,
NFIL3, CD99, HNRNPD, PDSS2, SPTBN1, ARL6IP5, TACC3, NDUFC1, COX15, SOAT1, SPATA20, TOR1AIP2, PMPCA, VPS54, GGNBP2, CLK4, EMC8, NPR2, MTCH2, EPRS1, SPTSSA, TBC1D3G, STAT3, TNFRSF10B, HNRNPA2B1,
OSBPL9, B4GAT1, CASP7, LAMB1, NDUFS1, MPHOSPH10, DHCR7, PSMD3, TIMM23, DHTKD1, XPO1, NFKBIA, TSPAN14, HEXIM1, RNASE4, APOM, PNN, LRRC20, WAC, FBXO7, MAP3K4, RIOK2, GPBP1L1, CORO1C, NUP43,
PDF, RPS27L, GCNT1, EIF4ENIF1, SAC3D1, UNKL, ZNF556, IGFBP1, MRPS7, DGKD, HLA-A, DCXR, TMEM214, ANXA7, VDAC1, GIGYF2, DHRS11, NDUFB1, UTP3, TRIAP1, MED24, PDCD11, EIF3B, AP1AR, CTSC,
CCDC6, ZNF587, PITRM1, DDX56, CHD1, DNAJC10, FBF1, YWHAB, ZMAT3, WAPL, TUG1, UGGT1, MICU2, CPVL, DNMT3B, NUP210, TUBG1, ATRAID, ASAH1, PDE3B, PPP1R8, ELAVL1, UBA2, RANBP9, VKORC1,
ACTN4, RPL36AL, MBIP, TOMM70, ZNF189, GOLGA6L9, CIDEB, SEPTIN2, NEMF, KRCC1, ABCF3, ANAPC1, RNMT, HNRNPU, PSMA3, NHERF1, SMAD2, MDN1, LOC128031832, TRIP12, DECR2, MRPL33, ATP5F1A, IGF2BP2, DMAC2L,
THTPA, CDC73, DOLK, TMEM168, RBM15, TMT1A, PIEZO2, C2CD5, SDR39U1, EIF4G1, RFK, SMC5, GOLGA8F, RDH11, MSL2, NAA35, ENTR1, UBA3, PAICS, SCFD1, NUP98, ZFR, KANSL1, UXS1, CTSA,
CTPS1, NELFB, PPM1H, EP300, WWTR1, MRFAP1L1, VPS26A, YIF1A, TMEM131L, NELFCD, ABCB4, YTHDF1, RNF144A, PHYH, MIS12, PRDX1, EPM2AIP1, GFPT1, CDCA3, NCBP3, SUMF2, CDCA4, ID2, KIN, COMMD3,
VIL1, ETNK1, SORD, NLRP4, CAVIN2, ATP1B1, GUF1, CRYL1, SLC35D2, SNX24, SKIC3, EDF1, BLMH, DKK1, LRP5, F7, U2SURP, WDR33, TMEM184C, UBE2G2, MAP3K1, PMF1-BGLAP, STX16, TRIOBP, UBIAD1,
RBP4, SRSF9, URB2, LYRM1, TRIM37, PIGG, VPS52, TXNDC9, TMED7, MRPL46, POTEF, CMC2, SBNO1, USP24, BCAS3, DNAJC1, NSMCE4A, CPB2, CHUK, CHMP7, CDR2, PPID, ALG9, TNS2, ANP32B,
PPP6C, HELZ, PRPSAP1, SYNGR2, NAP1L4, GOT2, CEBPZ, NAA15, ITPRID2, BMS1, JADE1, ITCH, GYS1, DONSON, ABCG5, CNOT9, NOAZFP, UGT2B28, HNRNPAB, MSMO1, SPTLC1, TRIB1, SMC6, REV1, IDI1,
NACC2, RPS13, CPPED1, URM1, SLC38A10, MED23, TOMM6, IL17RB, MPV17, A1CF, FGG, REST, GTPBP6, SLC43A1, CLCN5, NDUFA10, JARID2, AIMP1, ELF2, G3BP1, EIF4A3, APLP2, UQCRFS1, TRAPPC8, AIMP2,
THOC2, RANBP2, HSPA5, SNX17, ELOVL6, SERPINA10, CEP350, TMEM267, HMGXB4, SHOC2, CFI, CLUH, SRSF10, CARM1, DHFR, AAR2, PHB1, BABAM2, AGAP4, CLPX, ANG, ZNF761, MPZL1, SUV39H1, ACOD1,
TMEM87A, CDKN2AIP, POLDIP2, LRRFIP1, ERH, KRR1, RPS29, POLR2D, DBF4, ORM2, TMEM123, ATP13A1, MATN3, UFM1, AGTPBP1, SH3BP4, HNRNPDL, DDX46, OTUD3, DDX10, ACSL1, LIPT1, SEC24A, BRD3, SON,
PRPS2, KPNA2, MTG1, GLT8D1, SOBP, RCHY1, TFB2M, SRSF6, MAPK6, KLC1, HSD17B7, ZNF593, USP14, SPG11, MRGBP, ZZZ3, FOXN3, ZNF672, GAPVD1, MOAP1, GTF2H2C, UROS, IARS1, MPC1, NT5C,
JTB, SMARCA5, CEP43, PLK1, CCDC85C, EMC6, SOAT2, PHF10, ATP5MC1, INPP5F, HMG20A, SCAMP2, QPRT, TTC31, SF3B1, MCM5, BAG2, DCPS, PIGF, VCP, NRBF2, LCAT, DDX19A, RMI1, RALGAPB,
NUDT9, IDH1, ZCCHC8, TUBD1, SNX5, CCNL2, PAXBP1, TARS1, AXIN1, CH25H, RNF103, PTBP1, PCYOX1, HNRNPM, SRSF7, APPL2, MAGT1, TDP1, ASH2L, MCM9, CST3, ZNF587B, LARS1, TSKU, LIN7C,
POGLUT1, XPOT, UPF3A, MTMR6, DDX1, SUZ12, GCFC2, UCKL1, MRPL23, NOC3L, ATP6V0E2, LANCL1, PCBP4, USP6, IVD, RBM25, LYZ, KPNA3, SCML1, PRKDC, TASOR2, VAPA, COX5A, PRC1, SOCS6,
TRIM28, NARS2, WASHC4, CPSF6, TBC1D8, AGPAT5, PTPRG, TRIM26, RPL27A, GPATCH8, ASGR1, KDM5A, TMEM147, ZNF146, SEC61A1, MRPL57, PCMTD2, ABCA5, ASGR2, RNF167, ABCB1, DSG2, SLC31A1, GRB14, TPCN1,
SLC41A3, ATP1A4, C4BPB, RETREG3, PRPF8, GLRX, DCBLD2, FER, FIP1L1, USO1, TMEM131, PLIN3, MSX1, CAPRIN1, SLC4A1AP, ATAD2, RAB5IF, SDAD1, RAP1GDS1, MIDEAS, SPAST, HSD17B12, DCTD, ZBED1, AKR7A2,
NPC1, HHEX, CLTA, IMPA2, PDSS1, TRAPPC12, MLEC, DENR, PDZK1, LGR4, ZNF266, YTHDF3, FABP5, TOE1, ATF6, HNRNPH2, EIF5, RRS1, COPB1, NT5C2, ADAM10, STRN3, ACSL3, LBR, ZNF24,
AP1S2, HDAC1, PRP4K, SFRP1, SH3D19, ASXL2, TJP1, TTC28, PCBP1, MED17, SPTAN1, LOC128125822, GTPBP4, CCT3, ACOT2, CENPA, TTC38, ZNF652, NCSTN, RAP1GAP, NRIP1, SAE1, PRMT1, GALNT2, DAG1,
PSME2, SMCHD1, APOC1, PPP1CA, RPH3A, TIGAR, NUP54, LAMP2, PPP2R2A, ZMYM4, SLIRP, KIF23, BNIP2, GRB2, SECISBP2, PAFAH1B3, TIMM10B, SRSF1, ERP29, CDC50A, SLF2, POLR1A, ECHDC1, FAM20B, PNPLA3,
DLGAP5, PUS1, EIF4B, AKAP11, TBX3, CLPB, SLC2A8, RMND1, UNG, RBM39, SAA4, PPP4R3A, HJURP, MCCC2, RAN, PTPRM, PUS7, CTDSP1, PROSER1, BHLHE40, AK2, NISCH, SETBP1, ECI2, UQCRH,
RBM4, PHC2, DBR1, ZNF443, IGF2R, EXOSC8, HKDC1, HNRNPUL1, EXD2, PRCP, XYLT2, SFPQ, CRLF1, ATP6V0E1, HMGB2, MID1IP1, NOL8, UPF2, RPS27A, APPBP2, TMEM106B, SEPHS1, PARG, MAPKAP1, TGOLN2
